Organism: Homo sapiens
Source: Harmonizome dataset Carcinogenome Chemical Perturbation Carcinogenicity Signatures
Set type: small molecule perturbation
Association: gene-small molecule perturbation associations by differential expression of gene following small molecule perturbation
Measurement: gene expression by L1000 assay

Increased expression (12):
FKBP14, PTGS2, AKT1, SNAP25, WIF1, VGLL4, ACAA1, AGR2, GRB10, BACE2, ZBTB35, PLS1

Decreased expression (10):
- S100A8 (S100 calcium binding protein A8)
- SGK1 (serum/glucocorticoid regulated kinase 1)
- CHMP4B (charged multivesicular body protein 4B)
- KRT14 (keratin 14)
- G3BP1 (G3BP stress granule assembly factor 1)
- NGRN (neugrin, neurite outgrowth associated)
- PPP2R5E (protein phosphatase 2 regulatory subunit B'epsilon)
- DCK (deoxycytidine kinase)
- WASHC4 (WASH complex subunit 4)
- BCORL1 (BCL6 corepressor like 1)

Gene list: CRCGN017_MCF10A.WT.HP_24H:B15
indole 11.11 um perturbation at 24 h in MCF10A.WT.HP (Carcinogenome)
